MIR128-1 KD mouse GSE28889 sample 1808
Mus musculus, Enrichr library Gene Perturbations from GEO

Study: GSE28889
Set type: genes differentially expressed after knockdown, knockout, mutation or overexpression of the named gene
Resource: http://www.ncbi.nlm.nih.gov/geo/

Up-regulated or higher (246):
1700007E05Rik 1700096K18Rik 1810014B01Rik 2310002F09Rik 2900092D14Rik Abca1 Acadl Adam6a Adgrl3 AI504432 Anks1b Apoe Apol7c Asprv1 Ass1 Atp1a2 Atp1b2 Axl Bach2 Bet1 Bpifb9a Cadm2 Carmil1 Ccr1l1 Cdh11
Chrdl1 Clip3 Cntn1 Col10a1 Cp Cpt1a Crebrf Cttnbp2 Cyp2j9 Cyp4b1-ps2 D330050I16Rik D630041G03Rik Defb41 Dgkb Dlgap1 Dppa4 E130114P18Rik Edil3 Egr2 Enpp2 Erbb4 Fam114a1 Fat3 Fbxo8 Fmn2
Frg2f8 Fut9 Gja8 Gm10046 Gm10144 Gm10390 Gm13770 Gm1995 Gm5636 Gm6713 Gm6958 Gpr50 Gpr52 Gramd4 Grid2 Grk3 H3c1 H3f5 Hepacam Hsdl2 Ifi213 Igfbp5 Igip Ildr2 Ino80dos
Itgb8 Kcna2 Kcnd2 Kcnj10 Kif2b Klk1b9 Krtap1-3 Krtap1-5 Krtap12-20 Krtap12-22 Krtap2-4 Krtap4-6 Lelp1 Lmbrd1 Lmo4 LOC106740 Lpcat1 Lrrn1 Lrrtm4 Magea6 Mfsd6 Mir100hg Mir106a Mir106b Mir126a
Mir127 Mir140 Mir148b Mir1839 Mir184 Mir196a-2 Mir196b Mir19b-2 Mir216a Mir222 Mir26a-2 Mir3062 Mir31 Mir3102 Mir326 Mir344f Mir412 Mirlet7a-2 Mrgprb8 Myt1 Nat8f4 Nat8f6 Ncan Nebl Nr4a1
Nrcam Nrxn3 Nsg2 Ntan1 Ntrk3 Nudt10 Nupr2 Oaz1 Odaph Or10ab4 Or10ak13 Or10al4 Or10d4 Or10g3b Or10j27 Or10p22 Or10v9 Or11m3 Or13a21 Or13a25 Or1e22 Or1n1 Or1s2 Or2ad1 Or2ag1b
Or2bd2 Or2c1 Or2f1b Or2r11 Or2y10 Or2z2 Or4c102 Or4c106 Or4c122 Or4k1 Or4k15 Or4k5 Or4k77 Or4x11 Or51aa2 Or51f2 Or51i2 Or51v14 Or52s6 Or5ac19 Or5an11 Or5b106 Or5b12b Or5p59 Or6c200-ps1
Or6c33 Or6c69c Or6k2 Or6y1 Or7a38 Or7e177 Or8d23 Or8h9 Or8k38 Or9a7 Pak3 Pcdhb10 Pcdhb13 Pcdhb17 Pgk1 Pla2g7 Plpp4 Ppp1r2-ps7 Ppp2r2b Ppp4r2 Prdm1 Prr23a1 Pstpip2 Rgma Rhox3a
Zfp36 Rnf182 Rorb Rpl29 S100z Scarna6 Scn7a Scrg1 Sec23a Sec24a Sec24d Selenop Sema5a Sez6l Sh3glb1 Slc16a14 Slc6a11 Slc6a9 Slitrk2 Smad5 Smoc1 Snora35 Sox4 Sox5 Speer4a1
Svs3a Syt11 Tas2r102 Tcp11l2 Tmed10 Tnrc6b Tsc22d4 Tspan7 Ttyh1 Txnip Uevld Ulk2 Uxt Vmn1r10 Vmn1r160 Vmn1r230 Vmn1r232 Vmn1r82 Vmn2r-ps11 Zfp42 Zfp85

Down-regulated or lower (354):
1700066C05Rik, 1700124L16Rik, 1810009A15Rik, 2310009B15Rik, 2310033P09Rik, 2810002D19Rik, 4930449I24Rik, Abcg2, Adam19, Adam26a, Afg3l2, Ak2, Akap12, Anapc5, Ankrd26, Anln, Anp32b, Anp32e, Anxa2, Apln, Arhgap11a, Asf1b, Bcl2l1, Bltp3b, C1rb,
C330018A13Rik, Cab39, Calb2, Calm2, Calml4, Camk1, Ccp110, Cd300ld4, Cdca7l, Cenpt, Ces2d-ps, Chaf1a, Chchd4, Chordc1, Chrm3, Cldn34c1, Clic5, Clspn, Cntnap4, Coa7, Coq7, Csnk1g3, Csrp1, Ctag2l2, Cwc27,
Cyp3a44, Cyp3a59, Cyth2, D8Ertd738e, Dcpp2, Ddi2, Defa24, Defb48, Dennd6a, Depdc7, Dhx38, Diablo, Dip2c, Dnaja3, Dnph1, Dock5, Dohh, Dpcd, Dpy30, Dynll2, Eef1d, Efna3, Ehd4, Ehmt1, Eif1ad15,
Eif2ak2, Eif3a, Eif5b, Eif6, Esf1, Exoc3, Exosc2, Ezr, F630042J09Rik, Fabp5, Fam111a, Fam216a, Fen1, Fuca2, G6bos, Galk1, Ganab, Gar1, Gas5, Gcsh, Gdf15, Ggnbp2, Gigyf2, Gins1, Glipr1l1,
Gm10705, Gm12171, Gm13056, Gm15612, Gm16998, Gm5646, Gm6664, Gm7361, Gm7444, Gm8359, Gm8884, Gm9376, Gnpnat1, Golga4, Golm1, Gopc, Gpatch4, Gtf2h4, H2ac4, H2bc15, H3c15, Hacd3, Heatr1, Hirip3, Hk2,
Hmgn5, Hmmr, Hnrnph2, Hsd17b7, Hspa9, Htatsf1, Htr3a, Hypk, Idh2, Ifi208, Ifna4, Ik, Il1rap, Il36b, Impa1, Isy1, Kbtbd13, Kif22, Kif2c, Klra8, Krtap16-3, Ktn1, Larp7, Lce1g, Lclat1,
LOC100048884, Lrpprc, Ly96, Magi1, Mat2b, Med18, Mgat4a, Mir129-2, Mir192, Mir199a-2, Mir1a-1, Mir290a, Mir33, Mir351, Mir711, Mir96, Mirlet7d, Mirlet7f-1, Mis18a, Mns1, Mphosph8, Mrpl35, Mrpl42, Mrps27, Mrps30,
Mtg1, Mtrr, Mup6, Mxra8, Mybl2, Myh10, Myh14, Myh9, Nap1l2, Ndrg1, Ndufa11b, Ndufa2, Ndufc2, Nexn, Nhp2, Nkiras1, Nme3, Nop2, Nrdc, Nt5c, Nt5c2, Nuf2, Nup43, Nup93, Or10al3,
Or10j7, Or11g25, Or13c25, Or14c39, Or1aa2, Or1j12, Id3, Or2b11, Or2d2b, Or2d36, Or2g7, Or2y12, Or4a66, Or4c12b, Or4c3, Or4p20, Or52ac1, Or52h1, Or52r1, Or52z13, Or56b1, Or56b6, Or5ac16, Or5ae2, Or5b97,
Or5k17, Or5m9, Or5p73, Or6aa1, Or6c66, Or6c68, Or6n2, Or7a39, Or7c19, Or8j3c, Or9i1b, Or9i2, Or9r3, Pcbp1, Pcnt, Pcyt2, Pdcd11, Pde7a, Pdxp, Pggt1b, Pnn, Pola1, Polr1b, Polr2h, Ppfibp1,
Ppil1, Ppil6, Ppp1r12a, Ppp1r14b, Prmt1, Prpf3, Prpf38b, Prpsap1, Try4, Psma7, Psmb3, Ptgr3, Ptpa, Pum3, Ranbp6, Rbm31y, Rbmx2, Rdh13, Rnaseh2b, Rnd3, Rnf19a, Rnf40, Rpap3, Rpl31, Rpl37,
Rps15a-ps6, Rrs1, Rtl9, Rwdd4a, Safb, Samm50, Sanbr, Sc5d, Scaper, Scgb2b2, Scp2d1, Sel1l3, Septin6, Sf3b4, Sh3glb2, Shcbp1, Shmt1, Slc27a3, Slc2a1, Slc39a7, Smc1a, Snhg12, Snhg16, Snhg26, Snord35b,
Snrpe, Snrpf, Acat2, Srp14, Srsf10, Srsf9, Ssxb5, Sting1, Suds3, Sult2a2, Taldo1, Tars1, Tex30, Thumpd1, Tma7, Tmcc3, Tmed9, Tmem70, Tnfsf9, Tra2a, Tra2b, Tsr2, Ttc1, U2af2, Uaca,
Ubap2l, Ubc, Ube2k, Uck2, Ulbp1, Upf3a, Upf3b, Usp17ld, Utp6, Vldlr, Vmn1r227, Vmn1r47, Vmn1r53, Vmn1r55, Vmn1r59, Vmn1r60, Vmn2r110, Vmn2r28, Vmn2r53, Washc5, Wdr12, Wdr46, Wdr6, Wdr83, Xrcc6,
Ywhah, Zfp143, Zmat2, Znhit6
